Organism: Mus musculus
Source: KnockTF
Method: differential expression after knockdown or knockout of a transcription factor or cofactor; direction is not given

Most changed genes, in the source's order (500):
Or52e15, Sult1e1, Vsig8, Dkk1, Tdo2, Fbp1, Krt76, Tdrd1, Pilrb2, Cyp4f14, Tdrd6, Trim69, Clic6, Cyp2f2, Pgr, Stat2, Kcnc4, Thg1l, Dcx, Or2y14, Rex2, Hk3, Sult5a1, Dtx1, Adamtsl2,
Lcn4, Elovl3, Aldob, Mmp11, Sox4, Derl3, Myh7, Fam131c, Myl2, Kcnh1, Dynlrb2, Gdpd2, Otop1, Zdhhc25, Myh1, Dgkg, Clstn3, Camp, Scnn1g, Ly9, Gm10548, Mlana, Cbs, Ptgs1, Pon1,
Il1rapl1, Myh2, Foxred2, Lrrn4cl, Slpi, Vat1l, Tex19.1, Ppl, Cxcl14, Tmem45b, Gm13889, Paqr6, Cpne5, B4galnt2, Slc22a3, Nrg2, Gli2, Clu, Arcn1, Mybpc1, Clec2g, Efemp1, Acta1, Amn, Mb,
Or5m10b, Saa2, Csrp3, Padi6, Fosb, Ubd, Il1b, Serpinb9f, Atp1b2, Sgk2, Pck1, Nrip2, Grb14, Tnnt3, Fos, Myom2, Mybpc2, Mal2, Pipox, Or11h4, Tcap, Pnldc1, Actn3, Ankrd42, S100g,
E030018B13Rik, Il18rap, Tmprss4, Gas1, Ano5, Or7e176, Prelp, Pla2g2e, Vgll2, Azgp1, Cbln1, Serinc2, Ckm, Mup3, Plxnb1, Duox1, Dnm3, Aldh3b2, Btnl6, Lamb3, Lpcat4, Mogat2, Vcam1, Rph3al, Smc1b,
Hmgcs2, Adcyap1, Kcp, Fgf9, Orm3, Ly6h, Art1, Spata22, Cacna1s, Or52b4, Pik3ip1, Or2t6, Hey2, 4930596D02Rik, Plch2, Pik3c2g, Mast3, Abi3bp, Slc22a12, Emb, Fst, Myoz2, Tnni2, Ckmt2, Grip1,
Ankrd2, Phkg1, Or52ab4, Or8g34, Kcnv2, Or5h23, Spata31e5, Myh8, Or5m8, Ang4, Fbxo41, Aqp8, Cimap1c, Vil1, Comp, Cdc50b, Fscb, Slc18a1, Rhov, Syt1, Fitm1, Ca12, Olfml2a, Dhrs9, Lmo2,
E030003E18Rik, Cldn8, Tnn, Gm128, Nr4a3, Hoxc4, Myoz1, Arsg, Pou4f1, Pde4dip, Tnni1, Klf15, Gcnt2, Neu2, Ryr1, Lgals2, Or6c3, Ptgfr, Cxcl10, Hs3st6, Gpx3, Aatk, Or9g20, Serpina3n, Dclk3,
Caps2, Ccdc39, Saa3, Pvalb, Gbp9, Stc1, Mrgprd, Agpat2, Cntfr, Il6, Tnnt1, Sval1, Gm973, Tle2, Tcp11l1, Mup20, Fetub, Sorl1, Or12k5, Olfm1, Fbp2, Bmf, Prrg4, Slc13a4, Or4b13,
Dusp14, Psg-ps1, G6pc2, Otp, Slamf8, Tmem171, Kcne4, Atp1a3, Lcn2, Gm5878, Hpgd, Cp, Igsf21, Krt79, Capn9, Ttn, Hfm1, Bcl2a1d, Btla, Camk2n1, Klhl29, Syt2, Sln, Ccr3, Phex,
Gpr142, Cx3cl1, Cyp1b1, Cts7, Magea5, Dhrs7c, Enpep, Bcan, G630055G22Rik, Actn2, Rax, Nap1l5, Rasgef1b, Or52n3, Crhr2, Obox6, A630023A22Rik, Or13c7e, Dpep1, Rnase4, Ift54, 1700034E13Rik, Defa4, Rhox4g, Mup2,
Or1j14, A730056A06Rik, Gdf5, Ubtfl1, Mx1, 1810007D17Rik, Neb, Sox9, Tnnc2, Or14c43, Nr2e3, Cav3, Ccl4, Vstm2l, Islr, Ecm2, Stac2, Fosl2, Lgals12, AU022793, Trim13, Gm5126, Xkr7, Kcnd2, Garnl3,
Serpina3m, Ephx4, Wnt7a, Fabp3, Paqr9, Crb2, Ca14, Dbn1, Tspan15, Isyna1, Sacs, Klhl13, Ang, C1qtnf4, Trpc5, Mup5, Foxn4, Ppfibp2, 4930406D18Rik, Rassf6, Cox15, 2310005A03Rik, Ceacam3, Or6c1, Cfi,
Ncan, Scgb1c1, Slc27a2, Htr2a, Treh, B930025P03Rik, Ehd3, Dct, Vsx1, Ang2, Sh3rf3, Rhbdl3, Tmeff1, Gsx2, Hpgds, Defb34, Fmo1, Snhg8, Apoc3, Cstad, Crabp1, Zfp521, Mup9, Crygs, Or52z13,
Trim54, Gpsm3, Rsph1, Ephb6, Igf1, Lox, Gstm3, F830016B08Rik, Tmc2, Or10ad1b, Atp2a1, Gcnt7, Ppil6, Lrrc10b, S100a9, Ccr7, Esrp2, Scn1b, Orai2, Popdc2, Upk3b, Serpinb9g, Prss32, Dse, Adprhl1,
Xdh, Anxa8, Cd164l2, Il1rn, Celsr3, Lrrc52, Adh7, Mup4, Wif1, Phox2b, Xkr4, Gstt1, Hpn, Igfals, Or13a27, Foxq1, Cry1, Traf4, Ppp1r3c, Ckb, Zbtb32, Pigz, Or8b51, Fgf21, Itgax,
4933406C10Rik, Lipe, Lce1d, Or5p72, Gm11201, Crp, Sbk1, Plxdc1, Myo5b, Tle6, Slc43a2, Myot, Elmod2, Scn4b, Pdcl2, C730027H18Rik, Gm11978, Espn, Pld1, Lrrc14b, Oit3, 9330159F19Rik, Krt36, Ifit3, Ttpa,
1700019A02Rik, Slc16a4, Alpl, Zbp1, BC048679, Or5p62, Egr1, Ppara, Slitrk6, Zfp385c, Apbb1ip, Samd7, Parvg, Eya2, Wbp2nl, Psg17, Lrrc17, Triml1, 2310001H17Rik, Dclk2, Mylk2, Tlr2, Hr, Usp26, Gcg,
Usp50, C1ra, Krtap4-6, Olfml3, Gm3428, Gem, Clec4d, Flrt1, Serpinb1a, Adissp, Trp53inp1, Cd14, 6820408C15Rik, Fam181a, Hrc, Kctd11, Fbxw10, Cnih2, Acoxl, Ctag2, Tmem176a, Pcf11, Lctl, 2310002L09Rik, Dnajc22,
Chrna2, Myh4, Angptl3, Or5o1, Satl1, Or7a35, E530011L22Rik, Prlr, Cldn22, Ptpre, Smad3, Rufy4, Egr2, Hpd, Gpr88, B230217C12Rik, Mxra7, Asb11, Klf10, Clic3, Gabrb3, Gas6, Phyhip, Entpd4, Fzd10

Perturbed factor: Pparg (DataSet_11_105)
